# ZNF207 OE HUMAN GSE9951 CREEDSID GENE 1581 UP

Organism: Homo sapiens
Source: ChEA3 benchmark signatures
Content: genes that go up after a single transcription factor is knocked out, knocked down or overexpressed (GEO study)

Genes (206):
AASDH, AHR, AMIGO2, ANKEF1, ANKRA2, ANKZF1, ARHGAP11A, ARHGAP19, ARL4A, ARMCX1, ARMCX2, ASPM, ATG4C, ATOSA, AURKA, BAG3, BET1, BLM, BORA, BUB1B, CARD6, CCDC68, CCNA2, CCNB1, CCNG1,
CDC7, CDCA2, CDCA3, CDCA8, CDKN2C, CENPA, CENPC, CENPE, CENPF, CEP57, CETN3, CKAP2, CKAP2L, CKS2, CNRIP1, COASY, DAAM1, DENND2B, DEPDC1, DEPDC7, DET1, DHRS13, DIS3L, DLEU1, DLGAP5,
DNER, DPH5, DSN1, DTL, E2F8, EFCAB7, EFNA1, EMG1, ENOX1, EPN3, ERCC5, ESPL1, FAM117A, FAM13A, FANCL, FASTKD1, FBXO16, FBXO8, FIGN, FILIP1L, FLRT2, FOXM1, FRK, FRMD5, FZD10,
G2E3, GAS2L3, GIMAP2, GOLPH3L, GPR87, GPSM2, GPX8, GRHL2, HJURP, HMGB2, HMMR, HSPBAP1, HYLS1, IFI16, IFIT1, IFIT3, IRAK1BP1, IRF2, JMY, KBTBD3, KCNQ5, KHDC4, KIF11, KIF14, KIF18A,
KIF18B, KIF20A, KIF2C, KIF4A, KNSTRN, LIAS, LIN28B, LMNB1, LRIG3, MAD1L1, MAML2, MASTL, MATCAP2, MB21D2, MBD5, MBOAT1, METTL25, MIR181A2HG, MND1, MNS1, MRPL34, MSRB1, MT1M, MTG1, MTMR4,
NANOG, NCAPG, NCAPH, NDC80, NEIL3, NEK2, NFIL3, NIF3L1, NMRAL2P, NNT-AS1, NUDT6, NUF2, ORAI3, OSR2, PCED1B, PIK3R3, PLA2G4A, PLAG1, PLK1, PNMA8A, PNRC1, POC5, PRICKLE2, PRIM1, PSRC1,
PTK6, PTPRZ1, RACGAP1, RBBP8, RFX2, RMI1, RPAP1, RUMY4, SACK1D, SCFD2, SETBP1, SGO2, SHCBP1, SHROOM2, SKA3, SLC16A14, SLC38A2, SLFN12, SLITRK5, SLITRK6, SPAG5, SPC24, STEAP1, STEAP1B, STIL,
TACC3, TDRD3, TFB1M, THSD1P1, TIGD2, TIPE1, TMEM138, TMEM187, TMEM69, TOMM40L, TOP2A, TPX2, TRIM5, TRIM59, TRIM6, TRMT1L, TTI1, TTK, TUFT1, UBE2C, UBE2T, UBXN8, WHAMM, XPC, XYLT1,
YBEY, ZBED8, ZFYVE26, ZNF165, ZNF204P, ZNF404
